Set: CPC012 NPC 24H-BRD-K07403598-10.0
Species: Homo sapiens
Database: Enrichr library LINCS L1000 Chem Pert
Set type: genes differentially expressed after treatment with a drug or compound
Resource: https://clue.io/

Up-regulated or higher (89):
ACO2, ADH5, AKR1C1, AP1S1, AP3S2, APMAP, ARHGAP33, ARMH3, ASB4, ASRGL1, ATXN7L1, B4GALT3, C5, CACNA1I, CAPG, CBLL1, CD55, CD7, CDC14B, CDC42BPA, CLDN18, CLEC7A, CREB1, CUL9, DNAH9,
EFCAB11, EIF1AX, EIF5A, ENDOU, EPAS1, ERC2, FAM120A, FBXL6, FN1, GATA3, GOLGA1, GRID2, GUCY1B1, GUCY1B2, GUSBP11, GYS1, HSPA13, HTR3A, IDH2, ITCH, KRT12, LEPR, LHCGR, MAB21L1, NRTN,
NUCB2, OGT, OXA1L, PGGT1B, PLP1, PLS3, PLTP, PLXDC1, PLXNA1, PODXL, PPP1R14B, PRKAG2, RAB11FIP2, RACK1, RBM15B, RFPL2, RFX1, RGS5, RNASEH2A, RPL18, RPL31, RRP8, SIKE1, SLC22A1, SLC27A3,
SLC29A1, SLC30A10, SLC38A6, SLC38A7, SLC3A2, SNCA, SPPL2B, SRGN, SSTR3, STAMBP, SYNGR3, TNFRSF21, VIPAS39, ZFP36

Down-regulated or lower (41):
ZNF451, CCND2, CCL5, KRT31, LMX1B, ZNF821, DCUN1D4, ATP2A3, DR1, RAD50, GM2A, IDS, CEP85, DLEC1, ATP6V1F, HAVCR1, SPDL1, CD93, ATP2B4, CRELD2, TMEM156, CEBPD, TAF1A, AAGAB, ZNF83,
DRAM1, DDX19A, GNAS, ACOT9, NR4A3, NRGN, FKBP4, FLAD1, BCAN, PRPF18, CACNA1G, ATF7IP, UGT8, NRXN2, HNRNPH2, GOLGB1
